SLC25A6
Homo sapiens, Harmonizome dataset LINCS L1000 CMAP CRISPR Knockout Consensus Signatures

solute carrier family 25 (mitochondrial carrier; adenine nucleotide translocator), member 6. This gene is a member of the mitochondrial carrier subfamily of solute carrier protein genes. The product of this gene functions as a gated pore that translocates ADP from the cytoplasm into the mitochondrial matrix and ATP from the mitochondrial matrix into the cytoplasm. The protein is implicated in the function of the permability transition pore complex (PTPC), which regulates the release of mitochondrial products that induce apoptosis. The human genome contains several non-transcribed pseudogenes of this gene. [provided by RefSeq, Jun 2013] (NCBI Entrez Gene Database, 293)

Link: https://ncbi.nlm.nih.gov/gene/293
Set type: gene perturbation
Association: gene-gene associations by differential expression of gene A following perturbation of gene B
Measurement: gene expression by L1000 assay

Increased expression (250):
TLR4, GRIA2, POSTN, PLCB1, PCNA, PLCB4, HOPX, TOX, PFKFB3, PPP1R13B, GBP1, STC2, GABRP, FHL1, S100A8, SLC7A5, COL5A2, CSRP3, MEF2C, MET, LRRC17, CD163, RRBP1, PTPRN2, PNMA2,
CCL4, LGR5, GJA1, PBX1, SLC2A5, PDGFD, AUTS2, KANK1, TNFAIP6, OLFM4, ASCL1, TTN, MGP, IL32, RIN2, ITGAM, MYBPC1, SLC38A1, SYNM, TAGLN, PLTP, TFPI2, KRT17, CD14, LIMCH1,
CD320, TPBG, KCNJ2, MAFB, CCND2, C1QA, ALOX5AP, LMO3, ACTA1, JAG1, ADAMTS5, KRT15, ANKRD10, C1QB, PLS3, CEACAM6, KRT19, PCSK1, MMP7, GIMAP4, PTGIS, PRR7, KRT13, NTRK2, MTCL1,
GLUL, DRC9, KRT6A, NR2F1, PAM, LHFPL6, MARCKS, GASK1B, PLEKHM1, RCAN2, MECOM, CXCL11, CHI3L1, TM4SF1, VSIG4, TMEM176B, PMM2, CXCL13, NAV2, MYO6, EREG, JMJD6, RNPS1, SERPINB5, SPRY2,
ECM1, RGS13, GIMAP6, CYBB, PDE8B, RBPMS, ZFPM2, RGL1, SYT11, NLGN1, LUM, MYH2, CRABP1, ATP1A2, MAF, PHLDA1, SERPINA1, ANK2, ZEB2, C3AR1, CEACAM1, PLBD1, WSB1, OXTR, NKG7,
BCL6, ANXA3, MPPED2, CFI, CKM, KRT16, MN1, RAD23B, SOX9, DMXL2, STON1, EHD3, KLF5, SPRR1B, TFPI, CRCT1, TRIM22, S100P, MSX1, DMD, FABP4, MEIS2, PKP1, SLC24A3, COL3A1,
CRABP2, TCN1, CX3CR1, AMDHD2, DTNA, ACKR3, CENPE, AGAP1, TNNC2, MXRA7, XCL1, WARS1, KCNJ16, CCR1, GPRC5B, CDC20, KRT18, APOBEC3A, OGN, PLN, MYL2, C5AR1, UPP1, IFNG, KLHL41,
BEX1, PTPRA, FMO2, MYBPC2, PPP2R2B, CRYAB, RARRES1, JAKMIP2, BHLHE41, BMP2, GZMH, DDR2, BCL2A1, PTH2R, MARK1, TASOR2, FMOD, PDE4DIP, PDZRN3, PDGFRA, CHD7, S100A11, THAP9-AS1, ID4, NOVA1,
RGS5, ACADVL, SOX11, CNR1, MYBL1, ZBED2, EGFL6, EFEMP1, APOLD1, SPRR3, TAF15, KRT14, USP22, IL33, GBP2, XAF1, MAP3K7CL, SUB1, RYR1, PRF1, KRT6B, NOP56, XIC, FGFBP1, ZNF365,
ABAT, SIRPA, EN1, PAX6, IL1RN, SPARC, KIF5B, ENOPH1, SDC4, PFKP, MPRIP, CTBP1, FAM169A, HSPB8, HNMT, PCP4, NEBL, MYOT, GZMB, MS4A4A, COL1A2, LRRC2, DOCK9, EDNRB, MNAT1

Decreased expression (250):
NUSAP1, RPS4Y1, CA2, KYNU, PUF60, TMSB15A, DEFB1, PDCD4, GREM1, POLE2, TST, CYBRD1, DEGS1, BPHL, ITM2C, EEF1D, NVL, ACAT1, ASRGL1, BID, CKS2, ZBTB18, SLC43A3, AKR1C3, PBX3,
ALCAM, TM7SF2, CYB5A, HLA-DQA1, TUBB2A, TFDP2, PRPF4, GAS6, ANPEP, CXCL8, NQO2, ETFB, CAPG, ANO10, GSTO1, SLC44A4, PDZK1IP1, CD58, VWA5A, SLC6A15, S100A7, LGALS13, PDP1, SLC1A1, CRIP1,
CAMK2N1, ABCC4, RNH1, AKR1C1, MYO1B, JAM3, SERINC5, AKR1C2, TXN, MRPS16, SORD, NPIPB3, TFR2, H2AC25, DLK1, EAF2, AVPI1, CEP15, CAMLG, GMPS, GLB1L2, CD1E, ST6GAL1, DCXR, LRRN3,
ACOT7, TMEM14B, DNAJC6, LITAF, LCN2, CDKN1C, GPC1, UGT2B15, RGCC, EAPP, ALAD, EEF1B2, MINPP1, NDUFB7, GGH, DYRK3, SLC22A4, CIAO3, PDZK1, C1orf115, OCRL, CRIP2, SLC31A1, RAB32, GJB1,
TMT1A, POLR1D, CLMN, TMEM38B, CASP10, RAB4A, CLDN8, HOXC6, CHP1, LORICRIN, FGB, RGS10, BTG1, HTATIP2, STEAP1, CTDSPL, SERPINA3, FIS1, TRMT2B, HSDL2, PECR, CCNE2, SNHG32, RMI1, ITGB3,
EDEM1, ECI2, ERMP1, SLC35F2, LGALS2, MINDY1, NOP53, MMD, CH25H, DHTKD1, FXYD2, MGLL, GLUD1, FMO5, TADA2A, TNFSF13B, AXL, IL13RA1, COQ8A, ASS1, HACD2, TXNIP, SEMA3B, REXO2, NPTX2,
BEX4, CRAT, SELL, FBXO28, CGRRF1, SLC25A6, CYFIP2, CHP2, FDX1, UGCG, WFDC1, TXNL1, SLC26A2, THBD, BTK, GLUD2, RB1, SCD, ATG4A, RDH11, HDHD3, TNC, RNF144A, ECPAS, CD1C,
COL15A1, SC5D, NFE2L2, RPS5, EIF3L, APOC1, CES1, NOS3, HAL, GUK1, FASN, CORO2A, PABPC3, CPT1A, LAGE3, AFF1, CD1B, CHPT1, PLAU, ESD, FAM111A, NDUFB8, CCNF, QPRT, TP53I3,
PTGES, NAAA, TM4SF4, TPRKB, SLC1A4, MELK, RNF103, ATP5MG, COL4A2, ACP3, MXI1, C1QTNF3, SLC30A1, AGTR1, FTH1, PINLYP, CNPY3, TNFAIP3, RNF138, SEPTIN6, PXMP4, CD48, FCER1A, UQCRQ, INTS7,
NKX3-1, MAPKAPK3, GRB14, ALDH2, CENPU, HMBS, CD1A, ARG1, SERHL2, NT5E, MIPEP, IMPDH2, DMAC2L, TOB1, YPEL5, SPOCK2, SHROOM2, EFCAB11, CPA3, SHTN1, DHRS7, PTBP3, PPP3CA, HBD, SPON1
